Set: DROSHA
Species: Homo sapiens
Database: Harmonizome dataset CM4AI KOLF21J CRISPRi Gene Perturbation Atlas
Description: drosha, ribonuclease type III. Members of the ribonuclease III superfamily of double-stranded (ds) RNA-specific endoribonucleases participate in diverse RNA maturation and decay pathways in eukaryotic and prokaryotic cells (Fortin et al., 2002 [PubMed 12191433]). The RNase III Drosha is the core nuclease that executes the initiation step of microRNA (miRNA) processing in the nucleus (Lee et al., 2003 [PubMed 14508493]).[supplied by OMIM, Mar 2008] (NCBI Entrez Gene Database, 29102)
Set type: gene perturbation
Association: gene-gene perturbation associations by differential expression of gene A following perturbation of gene B
Measurement: gene expression by RNA-seq

Increased expression (273):
TBX22 HCRTR1 NDST4 SLC4A9 CASP4 C8orf48 LRRC56 KCNJ4 MYCT1 HCRTR2 SLC9C2 NOTUM B3GALT2 SPINK4 CD19 KLHL35 HNF4A LAPTM5 FOLR1 KIRREL2 EGFLAM FAM167A MS4A4E GPR52 SCN2A
ALOX15 KNG1 C1orf141 C9orf152 PCDHGA12 PCDHGA11 TPRX1 EN1 TMEM184A CYGB CLEC2A NEUROD4 ICAM2 NLRP3 STOML3 CEACAM21 SGCG ARSH CCT6B TNS4 PARP10 NUDT18 S100A3 SPINK14 MUC22
OXT BTC TAS2R13 PRDM12 SLC10A5 TRAF3IP3 FAM3D COXFA4L3 NIBAN3 RELCH CAPN9 ACER1 AHNAK2 DUSP9 STMN4 FMO3 OR6F1 IQCF1 MIOX FOXC1 HTD2 PIERCE2 PNMA6F SMIM47 STRIT1
CSP2 LOC124906010 C20orf204 H4C4 TENT5D TMEM270 CHCT1 PCARE AJM1 TBX10 HTR3C RNF113B MIP SCRT2 ZIC4 CXCL11 TMEM236 NR1I3 STX11 SCN10A FOXD1 RAB44 FPR1 MYOC GJD2
MLANA CSAG3 ZG16B XXYLT1 CDKL4 CNGA4 OR13H1 COX8C LGSN PNPLA5 STARD6 CCR9 FAM153A CTSF FNDC5 SLA2 KCNN4 TBX1 FSHR PRPH MR1 RAB40A SLC14A1 SPEF1 SPTBN5
TMEM31 HLA-DQA1 SERPIND1 DLX3 DCAF12L2 PLA2G12B RBM24 BMX NGB OR56A3 NLRC3 OR2F1 ANKRD63 CYSLTR1 PCDHGA7 SLC6A17 TTC9B CYS1 CPA3 CPA2 TEKT3 CLRN2 KLK3 GABRB1 RGSL1
KLK7 GPR12 EGR2 KLK15 PHYHIP CLDN25 NPBWR1 CBR3 GALNT15 CD8A EOMES LAMP3 LAMP5 APOL4 APOL6 AQP1 CXorf49C TUBAL3 GRAP2 ST18 PHOX2A SIDT1 SSX3 ARGFX ATP6V0D2
SYTL5 GRAPL PDK4 C10orf105 ARHGAP40 PCDHAC1 TMIGD3 CLEC1A ECM1 CARNS1 BCL2L10 HSD11B1 SPRN CYBB CFAP126 LST1 SERPINB2 POTEJ KCNA7 USP17L7 GLP1R SNRNP70 ATG13 H2BC13 CHGB
DNASE1L1 DUSP6 USF3 CEPT1 CD59 PHF6 PLIN5 SLC22A14 ILDR2 JAKMIP1 HDGF COL20A1 NUTM2G DUSP16 HTATSF1 GPR75-ASB3 TEX22 UEVLD SETBP1 CHIC1 AACS OXCT2 PRCD TERB1 STX19
KMO HSPB6 NIP7 AOPEP RHBDF1 CALU RARS2 SBF1 RASA1 YAP1 DTNA FBLN1 AURKB DIPK1B ZFYVE28 SSU72 CDON PHKA2 VWA5A ZNF490 WDR88 ZNF17 BICD1 IMPA1 IFI27L1
CRISPLD2 CDS2 TRIM2 PURG FABP3 DDB2 SPAG17 EPS8L2 BCAS3 TRIM4 KCNJ14 ZC3H12A FUT8 RHPN1 KLHL22 GPC5 ANKRD29 STX10 POFUT4 PRTG AGO4 LRRC8C NIPAL2

Decreased expression (123):
PAPPA2, TTC36, MAPK8IP2, CXCL17, SHOX, CD177, COL11A2, C1QTNF1, ADAMTS15, TMEM196, DLST, MUSTN1, FOXN4, NEDD4L, UAP1L1, LTBP2, FNDC7, ZNF792, BAAT, CD151, TFR2, DCAF4L1, BTN3A3, INHBA, ENPP6,
NDRG1, HRK, RBM34, MYH2, FAM240C, APOBEC2, CFAP61, CRYBA4, GLRB, RASL11A, AGER, H4C9, UBE2L5, CCDC194, CCDC158, PACRG, FBXO15, CNTD1, FAM222A, GOLGA6L7, RGPD5, SPACA9, KLHL2, EXOSC5, NID2,
SRSF7, IFRD2, DACT3, PCID2, EMC6, GRK5, TTYH3, RNF167, LINC02762, FAM194C, RTF2, CLTCL1, INPP5E, FAM241B, SLC38A12, CRK, ARHGEF12, GAL3ST4, C3orf62, UPF1, VEGFB, DNMT1, SHLD1, TFRC, MED10,
PSMB7, PSMD7, GNGT1, CDK15, ATP5F1B, RHOD, ADAMTS14, PANK2, EPHB1, KCNS3, TSEN2, HLTF, MRPS2, MRPS30, ETFBKMT, MRPL43, TCF19, RUNDC1, CPN1, PLP2, ACADS, POLR3A, VAMP5, PRKD2, FBXO11,
ZWILCH, DARS1, SLC25A16, ASAP3, TBCE, NAP1L1, FBXO38, PRKCZ, NUTF2, PTCD1, APLF, DCK, DERL1, SLC6A6, NAGK, CNIH4, PPP1R26, STK11IP, LOC102723564, TANGO6, NUBPL, SLC22A2, PNMT
